Organism: Homo sapiens
Source: Harmonizome dataset LINCS L1000 CMAP Signatures of Differentially Expressed Genes for Small Molecules
Set type: small molecule perturbation
Association: gene-small molecule associations by differential expression of gene following small molecule perturbation
Measurement: gene expression by L1000 assay

Increased expression (21):
BEX1, CCNG2, CST3, CXCL14, ERBB3, ESR1, FOXO4, GADD45B, HBP1, KDM3A, NEFL, NPTX2, PIK3IP1, PNRC1, PTGS2, QPCT, RFX5, RNMT, SLCO1B3, SNHG32, YPEL5

Decreased expression (34):
ADAMTS5, AGT, AK1, AMMECR1, AZGP1, CAPN1, CHPT1, CILP, COL6A2, CRYAB, DHCR7, DNM1L, DPP4, EBP, EGFR, GCH1, GYG1, H4C3, KRT23, KRT5, LAPTM4B, LTF, MYLK, NAT1, NXN,
PLS3, RANBP1, RGS2, S100A2, S100A8, S100A9, SFN, TAGLN, TUBB6

Set: BRD-K29395450_PIK-93_MCF7_24_h_3.33_um
